Organism: Homo sapiens
Source: Enrichr library Sciplex Drug Perturbation Signatures 2025
Set type: genes differentially expressed after treatment with a drug or compound
Resource: https://jaspar.elixir.no/

Up-regulated or higher (499):
ZNHIT1, TAOK3, SEPTIN9, ISG15, INTS2, WASF2, IQGAP1, ACTR3, SNRPD3, ZDHHC9, ATP5F1D, NQO1, MB21D2, ARTN, TUBD1, NAA25, HIPK1, SMYD3, JPT1, ATG5, APPBP2, LARP4B, TUFM, ARPP19, FBXO34,
STT3B, PRSS23, COG5, PSMA7, HSPA9, BTN3A3, BICD1, LRRC8B, RASSF8, SAE1, CTNND2, RAB22A, NFE2L1, SETD2, TMEM131, FAM168B, PRR11, ATG7, IRAK1, EIF4G1, WDPCP, ARL6IP1, PTDSS1, LAMA5, TULP4,
SFSWAP, PDXK, CHEK2, NRG3, MED23, FTH1, H2AZ1, SUPT16H, CDK5RAP2, FRYL, ZNF75A, PTCD3, SGCG, MSI2, CLASP2, PPP2R5E, RANBP10, PTBP1, H1-10, TMTC3, PSMD6, SKA2, OAZ1, PPP2R3A, GINM1,
NDUFV1, RAB10, SFPQ, KRT19, HNRNPU, ZNRF1, TSC22D2, NUCKS1, ATP1A4, SLC71A2, XPO6, CHD7, NLN, RHOC, YWHAZ, LIN52, CMSS1, PHACTR2, HELLS, PTPRA, FLNA, NFATC2IP, TACC3, PRKAR1B, HELZ,
SSBP2, EEFSEC, ZFAND3, UBL4A, PA2G4, SCRN1, BIRC6, AHCYL1, TMEM64, PWP1, MAP7D3, RPL32, SOCS4, ST3GAL1, LY6E, RPL6, ATAD2, CAMSAP2, RTF2, CDC42, PREX1, DYM, PATJ, ESR1, ARHGAP32,
PSMD8, LRIG1, QKI, CACNG4, BRCA1, APLP2, PNPT1, CCT7, TPST1, BCAS3, HM13, ERBB4, UBR3, ACAP2, HECTD1, MBD4, ACTG1, GOLGA8B, PKN2, ZNF609, CCNI, RBMX, POTEF, PTPN11, ARF1,
SLC12A2, SMG6, POLK, TPM3, REV3L, LGALS3BP, TOM1L2, BSG, VRK1, PMM2, TP53, DTNBP1, SLC25A2, PRDX2, VWA8, UBE2R2, DDX54, TRIM37, CORO1C, HNRNPAB, ATXN7L1, ABHD3, DHX9, VKORC1L1, NHERF1,
PRKCSH, GAPDH, TNPO1, RANBP17, YWHAQ, PSMA3, MYBL2, ATRX, RBFOX2, ARID4A, GOLGA3, AGPAT2, CDR2, TICRR, ANP32B, CNNM2, GPRC5A, NUP160, LRRC58, TRIM33, GPATCH2, KALRN, XPO5, MELK, RALY,
DLG1, FUT8, PBRM1, ARHGAP11A, HNRNPA3, IPO4, PTGES2, MTHFD1L, ATP13A3, TNPO2, NAV1, DIP2C, DNAJC5, OLA1, CAP1, CLSPN, TK1, ASXL2, HERC4, ZCCHC7, ATP5F1B, AKT1S1, TBC1D9B, POLE, ADRM1,
GMDS, SMC6, ZNFX1, GSK3B, MCM8, BRCA2, EPRS1, PAPSS2, GNA14, DENND4C, GOLGA4, SMURF1, GART, PLCB1, ILF3, DDI2, ASF1B, SAP30BP, CERS2, NPEPPS, KMT2D, FBXL18, IQCB1, MTHFD2, MPHOSPH9,
DGKH, PIGL, BRD4, PLEC, RTN4RL1, TPI1, PDIA6, ACBD6, SLC25A21, USP8, MAD1L1, HMGB1, SET, MYO5A, BIRC5, ENO1, XBP1, MARK3, USP47, CAPNS1, GDI2, POLR1B, XRCC4, PTTG1IP, MTOR,
CRABP2, WWOX, RAB3GAP1, CNIH1, PHC3, KDM4C, SNRPA1, CUX1, ZBTB7A, NSD2, PRKAG1, TMCO1, PRRC2B, HSP90AB1, RNF38, KNL1, DDX1, TANC1, GNAQ, KDM4B, LOC112694756, VPS13D, CYB5B, TOP2A, TBC1D1,
ARHGAP11B, XKR6, BAZ1A, SRRM2, KPNB1, CDC27, PPDPF, PKM, SPOPL, G2E3, MED12, LRCH3, RAD21, FKBP4, APP, KPNA2, NEDD9, GINS2, CFAP97D1, CLU, RPL30, RAP1GDS1, GRINA, EML4, ATP6V0B,
RPLP2, PIEZO1, EEF1A2, CHLSN, CLSTN2, PRKDC, SLC25A5, GIPC1, HSP90AA1, CLEC16A, GFOD2, ATP6V0D1, HDLBP, TXNRD1, AKAP13, VGLL4, DPY30, JPT2, KRT8, DDX56, DOCK1, TUBB4B, SYTL2, CCND1, SLC7A5,
RPL39, GRB2, KRT81, SUPT3H, RNASE3, MACROD1, TEX2, TEAD1, BRI3BP, EXT1, MYOF, DAG1, IFI27, FAM234A, CCT3, PRC1, PPP6R2, DHCR7, SNX8, PRR14L, FUS, MYL12A, HRNR, CYBA, RRM2,
EEF1D, TMEM87A, TUBB, TPX2, MYO1E, UBE2D2, GPS1, ZFP36L1, KRT18, MKI67, MCM4, MAST2, CDYL2, KARS1, PUS7, CSE1L, PTK2, UGDH, SERF2, DNAJC13, LPP, FBXW11, CENPE, SNX4, RABGAP1L,
YWHAE, NHS, RSRC1, TUBA1B, CTCF, CANX, RPS17, NDUFA13, GK5, TASOR2, DDX41, SQSTM1, CLTC, SRMS, GPC6, CALM1, CASK, ZNF43, MAST4, NR2F2, NUP153, STAU1, NOL9, PDS5B, DTNA,
MACROH2A1, CSDE1, KIF14, SEMA5A, CASZ1, ADAT1, RBBP6, ASPM, PPP6R3, STARD10, ARID1A, ST14, PSMC3, ABL1, MGLL, NUSAP1, ATAD2B, E2F3, AURKA, ZNF148, H3-3B, NDUFB10, KTN1, VPS72, TSEN2,
HEATR6, DNM2, IPO7, CELF1, CALR, SNRPB, OTUD7B, BCAS4, SCFD2, ETFA, AAK1, KDM1A, MLPH, RNPS1, EIF3A, ELF2, PRKCA, PCDHB16, COX8A, BUB3, SLC38A1, NFE2L2, EZR, RDX, ZZEF1,
POLE3, MARCHF7, CREBBP, TRIO, PABPC1, FARP1, THBS1, IARS1, COX7A2L, POLR2L, SND1, UXS1, MYO5C, MROH1, FLNB, FTSJ3, TPD52L1, MRPS18B, NUMA1, MYO9A, PTPRK, TLE1, AKT2, PFN1

Down-regulated or lower (499):
PHF14, GALNT2, CA4, QARS1, THSD4, DDX6, BMP7, MPP7, ZNF277, PFDN4, SEMA3C, PNISR, HDAC8, EPC2, TFF3, GFRA1, AOPEP, FGF13, CNKSR3, DNMBP, CYRIB, MAP2K1, BRD8, BCAS1, FHIT,
THRB, VMP1, GALNT6, NRAS, RABL6, RPL37A, DNMT3A, CSTPP1, RIPOR3, INF2, MALRD1, PTGES3, EMP2, CTR9, HERC6, ANXA4, MIB1, TPR, MYH9, CHURC1, HDGFL3, CHD9, EDEM2, SIPA1L1, FOXN2,
YPEL2, KIAA0825, STAT6, LAPTM4A, PRAG1, NFATC2, NHP2, ZRANB3, DSCAM, PTBP3, MAP4, HMCN1, BMPR1A, TAPBP, TACC2, CPNE3, HSPB1, JUP, CAMK1D, SPNS1, STXBP3, ARMC9, UNK, FNBP1, OSBPL9,
SSR1, CPSF1, ASAP1, CAND1, CXXC5, SCD, EXOC7, H2BC5, MAPK1IP1L, PPM1H, PARD3, KYNU, DMGDH, DEPTOR, GATA3, SLC39A6, ABR, RNASEK, NBAS, VSIG10, HIVEP3, DENND1A, GRHL2, SERINC5, PCDH7,
LITAF, ITPK1, RPL15, CUTA, ANKRD50, PSMB7, STRN3, BTRC, SRGAP2B, SIDT1, GNGT1, ARB2A, LSM14A, PTPRF, RPL37, PLOD2, AKAP10, SLC7A2, RPL13A, TTC28, CERT1, OFD1, PCED1B, GNAS, DNAJB1,
WDR26, TRMT2B, COL4A5, EPS15L1, NCAM2, MLLT3, RBM5, HSDL2, ATRNL1, BRWD1, ARID5B, CAPN8, RPL36, RPS2, RPS4X, NPNT, ARL8B, NPAS3, PARN, RPL34, CPA6, RERE, PIK3CB, ABCA5, RNASE1,
ZFYVE16, IDI1, APBB2, RRN3, STAG2, PLEKHA6, POLR1A, HNRNPD, DTNB, PRKCE, NRCAM, SYTL4, CRYBG1, TMEM165, CD63, SESN1, GOLGB1, POGK, ATXN3, OXR1, IMMP2L, KIAA1958, PAPOLA, JUN, AMZ1,
TBCK, FAM120B, BZW2, HIF1A, RPL12, TACC1, DOCK6, CDC73, RPS18, TRIP12, TERF2, NSMCE2, TMEM150C, RPS8, NF2, ZNF91, TNRC6B, EP400, DBNL, ZC3H18, RGS12, AKAP9, NPC2, ARFGEF2, UBE4B,
ZFAND6, SUPT6H, OGT, NAALADL2, STX5, TET2, LOC102724023, ENPP1, UBTF, SPOP, COG7, RGS6, PDPK1, ZMYND8, NMD3, PKP4, ANK3, MAML2, NUP214, DARS1, ASH1L, ABAT, TSC22D1, PPP2R5C, LRP1B,
TMEM245, DDX23, LDLRAD3, CCSER1, KANSL3, NSD3, SPAST, AFF4, CDH15, SEC14L1, CLASP1, TXNDC12, ZNF721, PAWR, SLC35F5, SRGAP1, FOXN3, AREG, BPTF, ANKIB1, LGR4, NR6A1, ATP6V1G1, CDK19, ZC3H4,
PRLR, DLG5, HHAT, BBX, ARSG, CST3, SRP54, ITGAV, ATP9A, ZZZ3, NRDE2, EDEM3, ARIH1, DNM1L, SEZ6L2, SLC9A1, PMEPA1, DSTYK, SLC24A3, HNRNPA2B1, PGRMC2, NCKAP5, LDLRAD4, PLEKHA5, RPS7,
NR3C1, TOM1L1, PCBP3, ELOF1, ASXL1, TXNIP, MREG, ATG10, TRERF1, RAB31, TAF1B, MIDEAS, SPTSSB, ULK4, RSF1, BRF1, PDSS2, SAP130, SLC2A10, PRKCI, ZHX2, PSEN1, INSIG1, TUG1, FMN1,
PEAK1, RNF149, ANAPC16, FAM20B, ITPRID2, SMARCC1, BMPR2, RPS6KA5, RAB40C, MRPL13, FBXO42, ZER1, ALS2, CD81, CAMKMT, DCDC2, RPS25, ITGB4, DAAM1, DIAPH3, POLR2A, RPS6, UTRN, DSTN, MRPS21,
DPYD, IFNAR1, PI4KA, PHLDA3, GLG1, FOSL2, NOP53, STAT2, FPGS, CD320, PPM1D, TMEM164, RPLP0, BAZ2B, BAG1, FGF12, PARD6B, GAN, CDV3, RNF168, PMS1, LPCAT1, STIM1, CSNK2A2, ELAPOR1,
SULF2, PIK3C2A, B4GALT1, DDAH1, CEMIP2, LARGE1, SOS1, EEF1A1, ACSL3, NXNL2, BCL2, FOXP1, ZMYM2, IGFBP5, MACROD2, EHMT1, SACK1B, WDR45, SP3, TBC1D9, CTSA, NCOA2, COX19, NUDT3, MPHOSPH8,
PDLIM7, SERGEF, IGF1R, ARHGEF12, FAF1, OGA, DCAF10, AGO2, RPS12, ESYT1, TIMP1, MAGED2, DDHD1, GATAD2B, KHDRBS1, RFWD3, IRX5, POC1B, LMBR1, MAP3K1, HIPK2, IFI6, DNAAF9, VPS51, SCAPER,
EDRF1, EVL, SCUBE2, ABHD2, RPS5, MMAB, HLA-E, ZNF33A, XYLT1, USP32, LRMDA, DCAF5, BAZ2A, PLXDC2, TMTC2, CD44, JARID2, NEBL, TAC4, EPHA4, EXOC4, GREB1, ECHDC1, MYDGF, HAX1,
CLPTM1, DHX8, KIF3B, COL5A1, TBL1X, NFIB, SLC4A10, LRP10, HNRNPR, CACNA1C, NCOA3, GALNT10, FDFT1, TRAPPC12, CALM2, RPS21, CREB1, ABCA12, MED13L, IRF2BPL, FANK1, SGMS1, NOCT, LONRF2, RUSF1,
NIPAL2, CLDN3, ATOSA, SKAP2, SLC1A5, WDR20, HECTD2, UBR5, TENM3, HMGCS1, FAM174B, CABIN1, GRTP1, RHOBTB3, CDH18, PHYKPL, KMT2E, EML5, MPP2, SUMF1, SHMT1, COMMD1, TXNDC16, MAP3K20, SENP5,
SP2, RPS9, SPPL2A, CLIC4, CADPS2, SUCO, PPHLN1, ZNF586, AZIN2, ALCAM, AHNAK, ZNF251, WDR44, TANC2, NRIP1, TOB1, RTN4, UBE2H, DSPP, NOS1AP, BTG1, ELOVL6, TFF1, OSBPL2

Set: MCF7 TIE2 KINASE INHIBITOR 1ΜM 24H
